# CPC006 HCC515 6H-pp-110-22.2

Organism: Homo sapiens
Source: Enrichr library LINCS L1000 Chem Pert
Set type: genes differentially expressed after treatment with a drug or compound
Resource: https://clue.io/

Up-regulated or higher (23):
- P2RY2 (purinergic receptor P2Y2)
- FBXO9 (F-box protein 9)
- TOR1AIP1 (torsin 1A interacting protein 1)
- ADCY3 (adenylate cyclase 3)
- COX7B (cytochrome c oxidase subunit 7B)
- ITGB4 (integrin subunit beta 4)
- C6orf62 (chromosome 6 open reading frame 62)
- FEZ2 (fasciculation and elongation protein zeta 2)
- CASKIN2 (CASK interacting protein 2)
- CALU (calumenin)
- NPHP4 (nephrocystin 4)
- CAPN10 (calpain 10)
- ASCL3 (achaete-scute family bHLH transcription factor 3)
- COX7A2 (cytochrome c oxidase subunit 7A2)
- CYTH1 (cytohesin 1)
- SPAG7 (sperm associated antigen 7)
- P2RY14 (purinergic receptor P2Y14)
- DEFB1 (defensin beta 1)
- PNLIPRP2 (pancreatic lipase related protein 2 (gene/pseudogene))
- DSP (desmoplakin)
- WSB1 (WD repeat and SOCS box containing 1)
- NSUN5 (NOP2/Sun RNA methyltransferase 5)
- CLDN18 (claudin 18)

Down-regulated or lower (71):
- AASS (aminoadipate-semialdehyde synthase)
- ACSBG1 (acyl-CoA synthetase bubblegum family member 1)
- AGFG2 (ArfGAP with FG repeats 2)
- AKR1B1 (aldo-keto reductase family 1 member B)
- ANGPTL2 (angiopoietin like 2)
- ANKRA2 (ankyrin repeat family A member 2)
- ANXA11 (annexin A11)
- AP1M2 (adaptor related protein complex 1 subunit mu 2)
- APBB2 (amyloid beta precursor protein binding family B member 2)
- APOOL (apolipoprotein O like)
- ASIC2 (acid sensing ion channel subunit 2)
- AURKA (aurora kinase A)
- BCL7A (BAF chromatin remodeling complex subunit BCL7A)
- BCLAF1 (BCL2 associated transcription factor 1)
- BCR (BCR activator of RhoGEF and GTPase)
- BDH2 (3-hydroxybutyrate dehydrogenase 2)
- BSPRY (B-box and SPRY domain containing)
- BZW1 (basic leucine zipper and W2 domains 1)
- CACNA1I (calcium voltage-gated channel subunit alpha1 I)
- CALU (calumenin)
- CD6 (CD6 molecule)
- CDC40 (cell division cycle 40)
- CFLAR (CASP8 and FADD like apoptosis regulator)
- CHD8 (chromodomain helicase DNA binding protein 8)
- CHI3L1 (chitinase 3 like 1)
- CHMP1B (charged multivesicular body protein 1B)
- CHMP6 (charged multivesicular body protein 6)
- CLDN7 (claudin 7)
- CLEC16A (C-type lectin domain containing 16A)
- CNOT8 (CCR4-NOT transcription complex subunit 8)
- CREBL2 (cAMP responsive element binding protein like 2)
- CTBP2 (C-terminal binding protein 2)
- DDX28 (DEAD-box helicase 28)
- DLGAP1 (DLG associated protein 1)
- DOC2B (double C2 domain beta)
- DRAM1 (DNA damage regulated autophagy modulator 1)
- DSCC1 (DNA replication and sister chromatid cohesion 1)
- EED (embryonic ectoderm development)
- EIF4E2 (eukaryotic translation initiation factor 4E family member 2)
- FAM149B1 (family with sequence similarity 149 member B1)
- FAT1 (FAT atypical cadherin 1)
- FNBP1 (formin binding protein 1)
- FOXO1 (forkhead box O1)
- FTCD (formimidoyltransferase cyclodeaminase)
- HBB (hemoglobin subunit beta)
- HCN2 (hyperpolarization activated cyclic nucleotide gated potassium and sodium channel 2)
- HLA-DMA (major histocompatibility complex, class II, DM alpha)
- HNRNPAB (heterogeneous nuclear ribonucleoprotein A/B)
- HOMER2 (homer scaffold protein 2)
- HSPH1 (heat shock protein family H (Hsp110) member 1)
- IGHM (immunoglobulin heavy constant mu)
- JPT2 (Jupiter microtubule associated homolog 2)
- KIF14 (kinesin family member 14)
- KLHL21 (kelch like family member 21)
- LDAH (lipid droplet associated hydrolase)
- LINC01565 (long independently transcribed non-coding RNA 1565)
- LPGAT1 (lysophosphatidylglycerol acyltransferase 1)
- MELK (maternal embryonic leucine zipper kinase)
- MIA2 (MIA SH3 domain ER export factor 2)
- NREP (neuronal regeneration related protein)
- RAI14 (retinoic acid induced 14)
- RASA1 (RAS p21 protein activator 1)
- RGS10 (regulator of G protein signaling 10)
- SH3BP5 (SH3 domain binding protein 5)
- TALDO1 (transaldolase 1)
- TANC2 (tetratricopeptide repeat, ankyrin repeat and coiled-coil containing 2)
- TNIP1 (TNFAIP3 interacting protein 1)
- TRMT5 (tRNA methyltransferase 5)
- URI1 (URI1 prefoldin like chaperone)
- XBP1 (X-box binding protein 1)
- ZNF586 (zinc finger protein 586)
